BRD-K84568319
Homo sapiens, Harmonizome dataset LINCS L1000 CMAP Chemical Perturbation Consensus Signatures

Set type: small molecule perturbation
Association: gene-small molecule associations by differential expression of gene following small molecule perturbation
Measurement: gene expression by L1000 assay

Increased expression (19):
- IFIT2 (interferon induced protein with tetratricopeptide repeats 2)
- IKZF1 (IKAROS family zinc finger 1)
- IFIT1 (interferon induced protein with tetratricopeptide repeats 1)
- ENOPH1 (enolase-phosphatase 1)
- CPNE1 (copine 1)
- VPS28 (VPS28 subunit of ESCRT-I)
- IFIT3 (interferon induced protein with tetratricopeptide repeats 3)
- SYT5 (synaptotagmin 5)
- TM9SF4 (transmembrane 9 superfamily member 4)
- RPN2 (ribophorin II)
- MTHFR (methylenetetrahydrofolate reductase)
- MAP3K1 (mitogen-activated protein kinase kinase kinase 1)
- SCAND1 (SCAN domain containing 1)
- OASL (2'-5'-oligoadenylate synthetase like)
- MTSS1 (MTSS I-BAR domain containing 1)
- IFI44L (interferon induced protein 44 like)
- SMARCAL1 (SNF2 related chromatin remodeling annealing helicase 1)
- ISG15 (ISG15 ubiquitin like modifier)
- INPP5J (inositol polyphosphate-5-phosphatase J)

Decreased expression (13):
FBXO11, FGFR2, SLC6A16, ZNF235, MSH6, RPS4Y1, DIXDC1, CAMKMT, POLR1HASP, MTREX, PSMD4, PDS5A, OR7A17
